Organism: Homo sapiens
Source: Harmonizome dataset CM4AI KOLF21J CRISPRi Gene Perturbation Atlas
Set type: gene perturbation
Association: gene-gene perturbation associations by differential expression of gene A following perturbation of gene B
Measurement: gene expression by RNA-seq

Increased expression (269):
SLC26A4, PAX6, CSMD3, CD300A, XCL1, GPR20, BRINP2, THRSP, GADL1, SFTPD, GUCY2D, TMEM72, GJB5, TMEM171, IZUMO3, CD14, MUC6, CRB1, FOXA2, TMEM151A, SERPINE1, PGBDF, HYAL3, RIMBP2, GSX2,
LRRC10B, TNS3, CPB1, GALP, CD34, PITX1, GHRH, GALNT5, CHRDL2, GPR173, SERPINC1, IL33, ANGPTL5, SHBG, IL23R, SGCA, CRIP1, GMNC, TREML1, TMC8, REM1, CSNK2A3, SPACA5, NMUR1, HES2,
PNLDC1, SLC10A4, PF4V1, LOC124905976, OTOF, GBP4, UNC93A, DUSP9, LMNTD2, ABCC11, MYEOV, MYL10, TSPAN1, IMPG2, ZNF705D, SLC7A13, H3-5, ADAMTSL4-AS2, CPNE8-AS1, SMIM45, SMIM43, LY6L, TMEM225B, DNAAF6, CFAP97D1,
HJV, GUCY1A1, CCDC9B, SLC22A8, PRDM7, GDF9, SPDYE6, ZNF98, TAS2R5, COL19A1, HLX, UPK3B, LILRA4, RASL10A, DNAJC5B, SLC6A1, ARHGEF4, OAS2, PRB3, STARD6, PTH, RGS21, TACR2, CLDN24, GRHPR,
PRR18, SLAMF7, OLAH, THPO, VIT, MAGEB16, CAMK2A, MYF6, FBXO47, C20orf144, TFAP2A, PSMG1, RPA4, GP1BA, APOH, FSHR, CHIT1, CLEC7A, CTXN2, ITGA10, NT5DC4, ZNF750, SPHKAP, DEFA5, ZNF135,
KCNN4, GAB4, RTBDN, CYP2A6, GOLGA6B, NPFFR1, VNN1, FIBIN, C11orf96, ADGRA1, CAGE1, PCDHGA3, PCDHGA2, LMOD2, HAMP, TAT, NIM1K, RAB40AL, KLK15, B4GALNT2, GPR63, GOLGA8R, CLCA1, KCNA7, APOL6,
NOS2, MEPE, FKBP1C, SFTA2, PIK3R6, GRAP2, TRIM29, CLCNKB, EOMES, C22orf31, TEX35, IFNK, SLC17A3, C1orf105, GCM1, HHIPL2, CARNS1, POTEF, VTCN1, CTRB1, SUN3, SH2D1B, GPBAR1, LHX2, SLC38A8,
TBC1D21, ORM2, DAZAP2, CLPSL1, CTSS, CLUL1, RGS8, ACOX3, GATAD2B, INKA1, CLC, HILPDA, PIH1D2, LEO1, AADAT, NPPC, GNGT2, RBP7, VIPAS39, DGKI, CYP2S1, COL12A1, NCR3LG1, PNOC, ZNF804B,
SIN3A, FAM229B, PIP4K2B, GRIN2A, VSTM4, ZNF708, LMO7, PABIR2, UPF3A, WBP11, CLMN, ELAPOR2, KLK13, COL16A1, LPXN, SLC25A11, NLRP3, C22orf39, TRMT10A, INPP5B, TTLL4, TSTD2, FLNB, TMEM220, TTLL6,
LAMB1, SYT9, EP300, MRPL46, SLC9A6, LRRK1, MDM4, ATPAF2, ADGRG2, JAK3, RBM43, PIGB, ANKRD37, AP1G2, COL5A2, E2F1, C12orf75, NEDD4L, TMF1, SLC6A11, EIF5, PCIF1, RBM4B, SCAI, NHS,
SERGEF, CNTNAP2, ALK, BLTP2, TBC1D14, EIF4A3, ZNF71, RGS7BP, SNTB2, TMEFF1, GRINA, UCK1, PCDHGA10, UBTD2, TESC, SLC1A2, LASP1, GPER1, ITPA

Decreased expression (133):
- KANSL1L (KAT8 regulatory NSL complex subunit 1 like)
- SLC2A4 (solute carrier family 2 member 4)
- SLC41A1 (solute carrier family 41 member 1)
- ZNF385B (zinc finger protein 385B)
- NRIP2 (nuclear receptor interacting protein 2)
- CHRM2 (cholinergic receptor muscarinic 2)
- FNDC10 (fibronectin type III domain containing 10)
- CHAF1B (chromatin assembly factor 1 subunit B)
- CAPN11 (calpain 11)
- C1QTNF12 (C1q and TNF related 12)
- S100PBP (S100P binding protein)
- ZNF554 (zinc finger protein 554)
- PCSK4 (proprotein convertase subtilisin/kexin type 4)
- PEDS1 (plasmanylethanolamine desaturase 1)
- ATG9B (autophagy related 9B)
- KREMEN2 (kringle containing transmembrane protein 2)
- IQSEC3 (IQ motif and Sec7 domain ArfGEF 3)
- ZNF626 (zinc finger protein 626)
- CILP2 (cartilage intermediate layer protein 2)
- VSIG1 (V-set and immunoglobulin domain containing 1)
- NAGS (N-acetylglutamate synthase)
- TEPSIN (TEPSIN adaptor related protein complex 4 accessory protein)
- RAB6B (RAB6B, member RAS oncogene family)
- MFAP2 (microfibril associated protein 2)
- DENND1C (DENN domain containing 1C)
- FBF1 (Fas binding factor 1)
- SOST (sclerostin)
- EGFLAM (EGF like, fibronectin type III and laminin G domains)
- INSL3 (insulin like 3)
- P2RY8 (P2Y receptor family member 8)
- PRR22 (proline rich 22)
- FAM181B (family with sequence similarity 181 member B)
- LIPH (lipase H)
- POC5 (POC5 centriolar protein)
- FRMD1 (FERM domain containing 1)
- PPP1R27 (protein phosphatase 1 regulatory subunit 27)
- NLRP10 (NLR family pyrin domain containing 10)
- KCNE1 (potassium voltage-gated channel subfamily E regulatory subunit 1)
- CLTRN (collectrin, amino acid transport regulator)
- SPINK4 (serine peptidase inhibitor Kazal type 4)
- CFAP157 (cilia and flagella associated protein 157)
- METRNL (meteorin like, glial cell differentiation regulator)
- GGN (gametogenetin)
- ADAM20 (ADAM metallopeptidase domain 20)
- GDPD4 (glycerophosphodiester phosphodiesterase domain containing 4)
- ECE2 (endothelin converting enzyme 2)
- C17orf107 (chromosome 17 open reading frame 107)
- APOB (apolipoprotein B)
- LYL1 (LYL1 basic helix-loop-helix family member)
- ASB9 (ankyrin repeat and SOCS box containing 9)
- TENT2 (terminal nucleotidyltransferase 2)
- LDB3 (LIM domain binding 3)
- YPEL4 (yippee like 4)
- CPZ (carboxypeptidase Z)
- GABRD (gamma-aminobutyric acid type A receptor subunit delta)
- UGT3A1 (UDP glycosyltransferase family 3 member A1)
- NXPE2 (neurexophilin and PC-esterase domain family member 2)
- PARP15 (poly(ADP-ribose) polymerase family member 15)
- ULBP3 (UL16 binding protein 3)
- RIPPLY2 (ripply transcriptional repressor 2)
- SLCO2B1 (solute carrier organic anion transporter family member 2B1)
- FSTL3 (follistatin like 3)
- BTN3A3 (butyrophilin subfamily 3 member A3)
- SYT15 (synaptotagmin 15)
- PLEKHA2 (pleckstrin homology domain containing A2)
- MPI (mannose phosphate isomerase)
- GABARAPL1 (GABA type A receptor associated protein like 1)
- CNTN4 (contactin 4)
- ZNF221 (zinc finger protein 221)
- MTMR8 (myotubularin related protein 8)
- MLLT1 (MLLT1 super elongation complex subunit)
- CLIP3 (CAP-Gly domain containing linker protein 3)
- PCLO (piccolo presynaptic cytomatrix protein)
- CISD3 (CDGSH iron sulfur domain 3)
- RANGAP1 (Ran GTPase activating protein 1)
- ADAMTS9 (ADAM metallopeptidase with thrombospondin type 1 motif 9)
- SMURF2 (SMAD specific E3 ubiquitin protein ligase 2)
- ZNF160 (zinc finger protein 160)
- POGLUT3 (protein O-glucosyltransferase 3)
- THSD4 (thrombospondin type 1 domain containing 4)
- ZRANB3 (zinc finger RANBP2-type containing 3)
- MYL9 (myosin light chain 9)
- STMN1 (stathmin 1)
- MITD1 (microtubule interacting and trafficking domain containing 1)
- ACSL4 (acyl-CoA synthetase long chain family member 4)
- TMEM59 (transmembrane protein 59)
- ADM2 (adrenomedullin 2)
- UNC13A (unc-13 homolog A)
- KBTBD11 (kelch repeat and BTB domain containing 11)
- GPR3 (G protein-coupled receptor 3)
- PFDN6 (prefoldin subunit 6)
- CAPN6 (calpain 6)
- CNTNAP1 (contactin associated protein 1)
- GLMP (glycosylated lysosomal membrane protein)
- TRAF5 (TNF receptor associated factor 5)
- TADA2B (transcriptional adaptor 2B)
- MAP1LC3B2 (microtubule associated protein 1 light chain 3 beta 2)
- PTS (6-pyruvoyltetrahydropterin synthase)
- PIP4K2C (phosphatidylinositol-5-phosphate 4-kinase type 2 gamma)
- TIMM22 (translocase of inner mitochondrial membrane 22)
- ZNF304 (zinc finger protein 304)
- PWWP2B (PWWP domain containing 2B)
- MORN3 (MORN repeat containing 3)
- MARCHF2 (membrane associated ring-CH-type finger 2)
- ADCY10 (adenylate cyclase 10)
- AVL9 (AVL9 cell migration associated)
- PRKN (parkin RBR E3 ubiquitin protein ligase)
- NUSAP1 (nucleolar and spindle associated protein 1)
- TEX264 (testis expressed 264, ER-phagy receptor)
- KMT5A (lysine methyltransferase 5A)
- RNF213 (ring finger protein 213)
- DACH2 (dachshund family transcription factor 2)
- ANKDD1B (ankyrin repeat and death domain containing 1B)
- ATP7A (ATPase copper transporting alpha)
- SYTL3 (synaptotagmin like 3)
- SORL1 (sortilin related receptor 1)
- HRK (harakiri, BCL2 interacting protein)
- MKS1 (MKS transition zone complex subunit 1)
- SMC5 (structural maintenance of chromosomes 5)
- IL4R (interleukin 4 receptor)
- WEE1 (WEE1 G2 checkpoint kinase)
- EEA1 (early endosome antigen 1)
- CTBP1 (C-terminal binding protein 1)
- RNF149 (ring finger protein 149)
- JADE3 (jade family PHD finger 3)
- TARS1 (threonyl-tRNA synthetase 1)
- SS18 (SS18 subunit of BAF chromatin remodeling complex)
- CEP85 (centrosomal protein 85)
- MOCS1 (molybdenum cofactor synthesis 1)
- WDR24 (WD repeat domain 24)
- RECQL (RecQ like helicase)
- CCNB2 (cyclin B2)
- SFT2D1 (SFT2 domain containing 1)

Set: GNG2
guanine nucleotide binding protein (G protein), gamma 2. This gene encodes one of the gamma subunits of a guanine nucleotide-binding protein. Such proteins are involved in signaling mechanisms across membranes. Various subunits forms heterodimers which then interact with the different signal molecules. [provided by RefSeq, Aug 2011] (NCBI Entrez Gene Database, 54331)
